# Gene Impact Tdp-43 Knockout GSE136366 1

Organism: Homo sapiens
Source: Enrichr library RNAseq Automatic GEO Signatures Human
Set type: genes differentially expressed between conditions of a GEO RNA-seq study

Up-regulated or higher (250):
A2M, ABCB1, ABHD17C, ACO1, ACSL1, ADAMTS12, ADGRG1, ADIRF, AHNAK2, AKAP12, AKR1B1, AMMECR1, ANKRD33B, ANXA5, AOC1, AP000580.1, APLP1, AQP3, ARFGEF3, ARK2C, ARVCF, ATP8B2, AVPR2, BDKRB2, BIRC3,
C11orf86, C1QL1, C1QTNF1, C1S, C3, C9orf152, CACNA1H, CAPG, CCDC80, CCL5, CCN3, CD24, CD70, CD83, CD9, CDKN1C, CEBPA, CFAP276, CFB, CFP, CHPF, CHST11, CITED2, CLCA2, CLMN,
CLSTN3, COL17A1, COL4A3, COL6A1, CORO2B, CRABP2, CRIM1, CRYAB, CSPG4, CSTF3, CTIF, CTSB, CTSE, DACH1, DCHS1, DENND2D, DGAT2, DUSP1, DUSP16, EFNB1, EFR3B, EGF, ELAPOR1, EML1, ENC1,
EPAS1, EPB41L1, EPHB2, EPS8, ETS2, FABP3, FBLN1, FBLN5, FMOD, FNBP1, FOXS1, FRMD6, GAS1, GDF15, GJB3, GNAO1, GNAZ, GOLGA7B, GOSR2, GPNMB, GRN, GSN, H2BC12, HCN4, HDC,
HEG1, HEPHL1, HK1, HLA-DMA, HLF, HTRA1, IDH2, IFITM1, IGFBP7, IGFN1, IL11RA, IL1R1, IL1RN, IL20RB, IL34, IL6ST, INMT, IRF2BPL, ITGA1, ITLN1, KCTD12, KIAA0513, KLHDC7B, KLHL29, KRCC1,
KRT18, KRT5, KRT8, L1CAM, LACTB2, LEMD1, LOX, LOXL1, LTBP1, MAL2, MAP1A, MAST4, MATN2, MC1R, MEOX1, MFGE8, MGAT4A, MGLL, MMP12, MVP, MYLK, NCOA7, NEDD9, NEU1, NEURL1B,
NIBAN1, NME1-NME2, NPC1L1, NPTXR, NRXN2, OLR1, OXCT1, PALLD, PAPSS2, PDK3, PDLIM5, PERP, PGRMC1, PHLDB2, PJA1, PKIG, PLEKHA6, PLK2, PLOD2, PLSCR4, PPP1R3B, PRG4, PRMT7, PRR5L, PSCA,
PSG4, PTGES, PTPRG, PTPRR, RAB27B, RAB42, RAB7B, RAPH1, RASSF5, RBP5, REPS2, RETREG1, RHOD, RNF43, RP5-1065J22.4, RRAD, RRBP1, S100P, SAT1, SCAMP5, SCCPDH, SCN8A, SDC4, SDR16C5, SEC24D,
SELENOM, SERTAD4, SH3PXD2A, SH3PXD2B, SIPA1L2, SIRPA, SLC12A4, SLC15A2, SLC16A2, SLC1A1, SLFN5, SLPI, SMAD3, SPARC, SPX, SQOR, SSC4D, ST6GAL1, STAT3, STK17A, STOM, STS, STXBP2, SYNPO, SYT7,
TANGO2, TCIM, TENT5C, TGFA, TMEM176A, TMEM176B, TMEM178B, TMEM63C, TMEM86A, TMPRSS3, TMT1B, TNFAIP3, TNNC1, TNS4, TRIM29, TSPAN3, UGP2, VCAM1, VIT, VTN, VWA5A, WFS1, ZBTB38, ZKSCAN3, ZNF778

Down-regulated or lower (250):
AC240274.1, ACTL8, ADAM15, ADAMTS5, ADARB2, ADGRD1, ADORA1, AGRN, AIF1L, AL589743.1, ALDH3A1, ALDH3B1, AMER1, ANKRD13B, ANKRD27, APIP, ARHGAP18, ARHGAP28, ARHGEF16, ARL2, ARPIN, ASMTL, ATF5, ATG4B, BAG2,
BCL6B, BDNF, BICC1, BKGD, BRD9, BRINP3, BTN3A2, CARM1, CARS1, CBR1, CCDC34, CCND2, CDCA7L, CDK7, CEBPD, CEP290, CEP57, CEP72, CHID1, CHORDC1, CNOT1, CORO7, CPSF7, CRLF3, CTR9,
CTTNBP2NL, CYTH1, DCP2, DCUN1D4, DDIAS, DDT, DGKE, DMAP1, DNAH17, DNAJB6, DOCK1, DOP1B, DSEL, DTX4, DUSP6, DYNLT3, EHD2, EHMT1, EIF3F, ELL2, EPHA3, ETNPPL, ETV5, EXOSC8, FADS3,
FAM76B, FAR1, FERMT1, FGFR4, FOXP2, GAA, GABRA1, GAGE1, GAL, GANAB, GNAL, GNB4, GOLM1, GPC5, GPR37, GPT2, GTPBP6, HAUS2, HDAC4, HDAC6, HMGN3, HSDL2, HSPA1A, HSPA1B, IFT122,
IGF2R, IGFBP3, IL1RAP, INSR, ITPR3, KCTD14, KPNB1, KREMEN2, KRT6B, LAMC3, LARGE2, LRP8, LYN, MADD, MAN1A1, MATK, MBNL3, ME1, MED17, MED24, MEIOB, MGAT5B, MLLT6, MME, MPI,
MTA2, MTMR2, MUC16, MYO9B, NACAD, NAT10, NCAPG2, NOG, NPTX1, NRP1, NUP188, NUP210, NUP98, OTX1, PALS2, PAXIP1, PCOLCE, PDE2A, PDE3A, PDE3B, PDIA4, PFKP, PI15, PKN1, PLEKHA5,
PODXL, POGLUT3, PPIP5K1, PPM1H, PPP6R1, PRDM11, PRKAA2, PRKACB, PSAT1, PSMA1, PTPMT1, RANBP1, RAP1GAP, RARG, RCN1, RFX7, RIMS1, RNF125, RNFT2, RPL27A, RPTOR, RRAS2, RSF1, RTN4RL2, RWDD1,
SACK1B, SBF2, SCN9A, SERPINB5, SFMBT2, SH3BP5, SHISA5, SHISAL1, SKP2, SLC29A2, SLC43A1, SLC43A3, SLC6A9, SLC7A11, SLC7A2, SLCO3A1, SLF1, SMARCA1, SMCO4, SNRNP40, SOWAHC, SVEP1, SVOPL, SWAP70, SYNJ2,
SYPL2, TAF1, TAF10, TAF1D, TAF4B, TARDBP, TCF12, TCF25, TCF4, TDRD9, TEAD1, TEX19, TFCP2, TGFBRAP1, TICRR, TKFC, TLR4, TMC5, TMEM126B, TMEM132A, TMEM41B, TPP1, TRAF3, TRAPPC12, TRIM16,
TRIM16L, TRIM25, TRIM44, TSHZ2, UGT8, UNC13A, USP13, USP3, VAV1, WDR35, XPO4, ZBED3, ZBTB12, ZDHHC2, ZFP91, ZNF195, ZNF274, ZNF286A, ZNF300, ZNF569, ZNF605, ZNF736, ZNF75D, ZNF783, ZXDB

Study: GSE136366
